Organism: Homo sapiens
Source: Enrichr library RNAseq Automatic GEO Signatures Human
Set type: genes differentially expressed between conditions of a GEO RNA-seq study

Up-regulated or higher (250):
AC009963.3, AC010970.2, AC069282.6, AC083899.3, AC144568.4, ACTR3, ADH5, ADIPOR2, ALG10, ANKRD13A, ANP32A, ANXA5, AP1G1, ARHGAP15, ARL5B, ARPC3, ARPC5, ATP6V1C2, ATP6V1E1, B2M, BAALC, BFSP1, BMI1, BNIP5, BRD8,
C11orf65, C14orf119, C19orf18, C9orf43, CALCOCO2, CALM1, CALM2, CAMSAP2, CAPNS2, CBX3, CCDC82, CCN3, CCT8, CD53, CDC16, CDC42, CDC42SE1, CFAP44, CFAP73, CLDN10, COP1, COPB1, COX15, CRYBG1, CSDE1,
CTA-246H3.11, CTD-2021K4.1, CTD-2623N2.3, CTD-3088G3.4, CUL3, CYB5B, CYLD, DDX17, DDX5, DDX6, DECR1, DHX9, EFHC2, EIF3E, EIF3M, EIF4A1P10, EIF4A1P2, EIF4HP2, ESD, ETAA1, FAM24B, FAM47E-STBD1, FANCM, FGF7, FRG1DP,
FSTL1, GALNT10, GARIN1A, GCSHP5, GHITM, GLO1, GOLGB1, GOLT1B, GPR158, GS1-114I9.3, H2BW2, HADHB, HBP1, HIF1AN, HNRNPA1, HNRNPA2B1, HNRNPA3, HNRNPC, HNRNPK, HNRNPU, IST1, ISY1-RAB43, ITGB1BP2, JAK1, KCNAB1,
KHNYN, KPNA1, LA16C-306E5.2, LCP1, LEPROTL1, LRP11, LRRC39, M6PR, MAPK1, MAPRE1, MBOAT4, MCL1, MCM3AP, MED4, MIER3, MKRN1, MMADHC, MORF4L1, MRPS18AP1, MSANTD4, MTRNR2L1, MTRNR2L10, MTRNR2L11, MTRNR2L12, MTRNR2L4,
MTRNR2L6, MTRNR2L8, MYL12A, NCKAP1L, NCOA4, NME1-NME2, NRDC, NXT2, OBI1, OCIAD1, OGA, OMA1, OR7E100P, PAFAH1B1, PAK2, PET117, PGK1, PHF11, PHOSPHO2, PI4K2B, PIP4K2A, PJVK, PLAC8L1, PLEK, PLEKHB2,
PMFBP1, PMS2P7, PMS2P9, PPEF1, PPP1CC, PPP2CA, PPP2R5C, PPP3R1, PPP6C, PRPF3, PSMA3, PSMA5, PSMD7, PSME4, PTTG2, PUM2, PXT1, PYURF, R3HCC1L, RAB11A, RAB4B-EGLN2, RABEP1, RAC1P2, RAD51AP1, RAP1A,
RBM11, RBM39, REEP5, RFXAP, RHOA, RP1-95L4.4, RP11-168A11.4, RP11-187C18.3, RP11-466C23.5, RP11-474G23.1, RP11-514O12.4, RP11-561B11.2, RP11-564A8.8, RP11-603J24.9, RP11-632K20.2, RP11-697E2.6, RP11-798K23.5, RP3-395C13.1, RP4-713B5.2, RPL17-C18orf32, RPL35AP26, RPSAP22, RWDD3, S100A1, SAP18,
SAR1A, SDHD, SEC11A, SEPTIN2, SERINC3, SHLD2P1, SHLD2P3, SIGLEC18P, SIGLEC7, SKP1, SMG1P2, SMIM11, SNX6, SPAG6, SPATA31H1, SPDYE17, SPIN4, SRI, SRSF3, STK17A, STK38, SUMO1P1, TCP10L, TGIF2-RAB5IF, THAP9,
TIGD7, TMBIM6, TMEM167B, TMEM237, TMEM59, TPM3, TRBV21-1, TRIP12, TXNRD3, UBE2FP3, UQCRC2, VDAC3, VIRMA, XRCC5, YWHAB, YWHAZ, ZBTB26, ZBTB6, ZKSCAN8P1, ZNF165, ZNF266, ZNF300, ZNF443, ZNF491, ZNF705A

Down-regulated or lower (250):
DDA1, SLC38A9, ZNF835, H1-10, PITPNM1, LPAR4, RNF126, ASPSCR1, MCOLN1, STK11, RABL6, MOGAT3, PIDD1, ZNF414, SAP25, ZNF688, ZNF467, FBXW5, KCNJ3, GNA11, METTL21A, ARHGEF26, MAP2K7, INTS1, AC022210.2,
CARMIL1, DTX2, FTH1P15, NUBP2, TACC2, ABHD17A, PNPLA6, MARK4, GRK2, ZFHX3, ARHGAP45, GPR85, ZNF787, MPG, ERF, RP11-217O12.1, RP11-93O17.2, CTD-2576F9.1, CPEB1, MIF, RP11-291L22.9, TMUB1, TRIOBP, MBD3, KIAA2013,
NEUROD2, RPL23AP74, ATP6V0C, HEPACAM, PDGFA, CLEC11A, SCAMP4, CYBA, AURKAIP1, FLYWCH2, UBALD1, FBXL15, RABAC1, MPST, CXCL14, MAP2K2, NEUROD1, CD7, RP11-192H23.4, RP11-436H11.1, TBC1D17, TPGS1, SPATA2L, ZNF865, CIMAP1B,
GPX1P1, GATD1, NFIC, ZBTB7A, RP11-686G8.1, DMWD, AC129492.1, UBALD2, JUND, ZNF628, ZNF358, SINHCAFP3, LRTM1, FBXL18, MIB2, CHST5, C8orf82, GPM6A, FCHO1, AC234582.1, KLF15, RFX1, BTBD9, RAB11B, SCAF1,
ZFPL1, CPTP, BICRA, LTBP3, PROSER3, NDUFS7, RNF150, MZT2B, DPP7, ADAP1, IGHVII-30-43, NCLN, SELENOO, MAP1S, HCFC1R1, CTU1, STUM, MZT2A, ZFPM1, MED16, IRF2BPL, CAPN15, CEBPD, SSBP4, ARHGDIA,
TYMP, CORO1B, BMPR1B, COMTD1, PWWP2B, TRABD, ZNF579, NACC1, SOX11, RP11-113I24.1, RP4-725G10.3, MMP24OS, MMP17, FAM89B, ALKBH7, RPS15P5, PIK3R2, LTBP4, KLF16, LRP3, SH3BP1, NDOR1, ZC3H3, GAS2L1, LOC440461,
ALDH16A1, LYL1, PCSK1N, DPP9, RPL37P6, RP11-38O23.4, HSD17B1, C15orf40, KLF2, TMSB4XP8, EVA1B, LRFN1, PPDPF, TGFB1, RPS6KA6, ANKRD30BL, AC079250.1, RPUSD1, REX1BD, CCDC85B, HDAC10, SH2B2, LIME1, FAAP20, ANTKMT,
FGF23, ADAT3, ZNF444, NME3, PIGR, ACAP3, TMEM175, PRRG3, CRTC1, RNPEPL1, SIPA1, MED25, RPSAP48, CHCHD10, ZNF462, NPM1P40, BTBD2, WDR24, MGRN1, BBS5, HMG20B, JUNB, CCDC124, HSF1, ANKRD11,
TRAPPC5, CC2D1A, SF3A2, FTH1P10, FTLP2, ABHD16B, MAP3K11, EMC10, ZBTB45, NICOL1, ORAI1, EPN1, ZDHHC24, DGKZ, ENTREP3, SCAND1, CFD, LIPH, FTLP3, LINGO3, FBRSL1, PEDS1, TMEM259, PTPN23, REXO1,
MGAT4C, FAM174C, SLC25A48, SLC2A4RG, MARK2, ATP5F1D, USF2, ZNF524, TMSB4XP4, CYB5R3, TMEM238, PPEF2, TSC22D4, MRPL41, DLX6, PNPLA2, PRR7, PTPRCAP, CHST12, BBLN, FOXP4, CLPP, APBA3, PIGQ, TMEM160

Set: Etiologies Illness Sri Lanka GSE149947 1
Study: GSE149947
